Organism: Homo sapiens
Source: Harmonizome dataset Tahoe Therapeutics Tahoe 100M Perturbation Atlas
Set type: drug perturbation
Association: gene-drug perturbation associations by differential expression of gene following drug perturbation
Measurement: gene expression by RNA-seq

Increased expression (100):
- LMO7 (LIM domain 7)
- INTS6 (integrator complex subunit 6)
- LCN2 (lipocalin 2)
- EXT1 (exostosin glycosyltransferase 1)
- SMAD3 (SMAD family member 3)
- TSC22D1 (TSC22 domain family member 1)
- PLSCR2 (phospholipid scramblase 2)
- GCLC (glutamate-cysteine ligase catalytic subunit)
- ZSWIM6 (zinc finger SWIM-type containing 6)
- SPTBN1 (spectrin beta, non-erythrocytic 1)
- HCN1 (hyperpolarization activated cyclic nucleotide gated potassium channel 1)
- CANX (calnexin)
- GOLGB1 (golgin B1)
- ERN1 (endoplasmic reticulum to nucleus signaling 1)
- ASPH (aspartate beta-hydroxylase)
- HSP90B1 (heat shock protein 90 beta family member 1)
- DNAJC3 (DnaJ heat shock protein family (Hsp40) member C3)
- KYNU (kynureninase)
- MAN1A1 (mannosidase alpha class 1A member 1)
- AKAP13 (A-kinase anchoring protein 13)
- DST (dystonin)
- CHST11 (carbohydrate sulfotransferase 11)
- RFFL (ring finger and FYVE like domain containing E3 ubiquitin protein ligase)
- CATSPERB (catsper channel auxiliary subunit beta)
- TIPARP (TCDD inducible poly(ADP-ribose) polymerase)
- PPP1R15A (protein phosphatase 1 regulatory subunit 15A)
- FNIP2 (folliculin interacting protein 2)
- EFNB2 (ephrin B2)
- TRIM2 (tripartite motif containing 2)
- SIK3 (SIK family kinase 3)
- IFNGR1 (interferon gamma receptor 1)
- ALCAM (activated leukocyte cell adhesion molecule)
- RUNX1 (RUNX family transcription factor 1)
- AFF1 (ALF transcription elongation factor 1)
- HIVEP2 (HIVEP zinc finger 2)
- WWOX (WW domain containing oxidoreductase)
- CTNNA1 (catenin alpha 1)
- MAGI3 (membrane associated guanylate kinase, WW and PDZ domain containing 3)
- SDC4 (syndecan 4)
- MEIS2 (Meis homeobox 2)
- SLK (STE20 like kinase)
- TMTC2 (transmembrane O-mannosyltransferase targeting cadherins 2)
- ITGA2 (integrin subunit alpha 2)
- SIPA1L2 (signal induced proliferation associated 1 like 2)
- SAMD4A (sterile alpha motif domain containing 4A)
- VMP1 (vacuole membrane protein 1)
- DUSP16 (dual specificity phosphatase 16)
- DSCAM (DS cell adhesion molecule)
- EREG (epiregulin)
- PRAG1 (PEAK1 related, kinase-activating pseudokinase 1)
- SLC38A2 (solute carrier family 38 member 2)
- ATXN1 (ataxin 1)
- ATP1B1 (ATPase Na+/K+ transporting subunit beta 1)
- MYO1E (myosin IE)
- GK (glycerol kinase)
- CDH17 (cadherin 17)
- RACK1 (receptor for activated C kinase 1)
- AHI1 (Abelson helper integration site 1)
- DCBLD2 (discoidin, CUB and LCCL domain containing 2)
- PDZD8 (PDZ domain containing 8)
- ASAP1 (ArfGAP with SH3 domain, ankyrin repeat and PH domain 1)
- DDX5 (DEAD-box helicase 5)
- BIRC3 (baculoviral IAP repeat containing 3)
- PPARGC1A (PPARG coactivator 1 alpha)
- HOMER1 (homer scaffold protein 1)
- PLPP3 (phospholipid phosphatase 3)
- YAP1 (Yes1 associated transcriptional regulator)
- IER3 (immediate early response 3)
- RND3 (Rho family GTPase 3)
- FXR1 (FMR1 autosomal homolog 1)
- ENOX1 (ecto-NOX disulfide-thiol exchanger 1)
- PPARG (peroxisome proliferator activated receptor gamma)
- FEM1C (fem-1 homolog C)
- SKP1 (S-phase kinase associated protein 1)
- ARPP19 (cAMP regulated phosphoprotein 19)
- SRRM2 (serine/arginine repetitive matrix 2)
- SUCLA2 (succinate-CoA ligase ADP-forming subunit beta)
- ARB2A (ARB2 cotranscriptional regulator A)
- RAD51B (RAD51 paralog B)
- HSPA8 (heat shock protein family A (Hsp70) member 8)
- PRRC2C (proline rich coiled-coil 2C)
- FTL (ferritin light chain)
- TOP1 (DNA topoisomerase I)
- C3orf52 (chromosome 3 open reading frame 52)
- MCTP1 (multiple C2 and transmembrane domain containing 1)
- PLOD2 (procollagen-lysine,2-oxoglutarate 5-dioxygenase 2)
- MORF4L2 (mortality factor 4 like 2)
- TMEM65 (transmembrane protein 65)
- PHF3 (PHD finger protein 3)
- RPL7A (ribosomal protein L7a)
- SEPTIN9 (septin 9)
- MCU (mitochondrial calcium uniporter)
- G3BP2 (G3BP stress granule assembly factor 2)
- SH3GLB1 (SH3 domain containing GRB2 like, endophilin B1)
- SET (SET nuclear proto-oncogene)
- HUWE1 (HECT, UBA and WWE domain containing E3 ubiquitin protein ligase 1)
- FHIT (fragile histidine triad diadenosine triphosphatase)
- NACA (nascent polypeptide associated complex subunit alpha)
- TBC1D8 (TBC1 domain family member 8)
- NPM1 (nucleophosmin 1)

Decreased expression (100):
EPSTI1, TPT1, ERBIN, LYZ, HLA-B, ZMYND8, C6orf132, SPATA13, PTMA, RNF213, RPS6, RABGAP1L, ARHGAP26, EGR1, STAT1, UBR2, NDRG1, NPEPPS, MX1, IFI27, NAALADL2, TMSB10, NPSR1, EPS8, STS,
ZMYM2, EIF1, RSAD2, H1-0, ITGA6, PLSCR1, RBM39, TXNIP, EIF2AK2, SCD, PRKCA, FNDC3B, MX2, NT5C3A, CMPK1, LLGL2, TAOK3, FMN1, IFIT3, RIGI, CTSD, TSHZ2, AREG, ELF3, BCL2L1,
KLF6, PTPN12, YWHAZ, N4BP2L2, PTGR1, KLHL24, DDIT3, PLA2G2A, FA2H, SLC38A1, OASL, GFPT1, FBXO34, IFIT2, SREBF2, XAF1, HLA-C, ZFP36L1, ERO1A, PARP4, DGKH, GNPDA1, PAN3, MAML2, ABCA1,
ARID4B, RSF1, ESRP1, ARL4C, EPB41L1, ZC3H13, RNF149, SYNE2, TOB1, RPL35A, RAB7A, VPS37B, SERPINB1, HLA-E, PLEKHM1, CCNL1, HSPA9, RAB6A, GNAS, APOL1, DNM2, ISG15, TMSB4X, IGF1R, AGAP1

Gene set: MK-3903_COLO 205
MK-3903 perturbation in COLO 205 cell line (Tahoe Therapeutics)
